Benzethonium
Homo sapiens, Enrichr library LINCS L1000 Chem Pert Consensus Sigs

Set type: genes differentially expressed after treatment with a drug or compound
Resource: https://maayanlab.cloud/sigcom-lincs/#/Download

Up-regulated or higher (239):
NEU1, ZMAT3, ZIC1, INHBA, NUPR1, ASNS, SLC38A1, CEMIP2, IFRD1, PKP2, AHR, POLR2I, TSC22D3, TSKU, NOTCH3, HSPA13, SAV1, GDF15, PSAT1, GNAS, TRIB3, GATAD1, CDK17, TRAPPC6A, CTH,
ZKSCAN1, LARP6, SLC7A11, PRR4, DUSP4, PCGF1, PHLDA1, AKAP8L, PNKP, NUCB2, COMP, FOXO3, LDLR, PPP1R15A, PMAIP1, CEMIP, ACAT2, MYC, FST, PDGFRL, IFI27, TIPARP, ZNF91, IER3, IGFBP6,
ZFP36L1, PGLS, STATH, FUT8, TPSB2, SCGB2A2, DDIT3, DNAJC10, CEBPG, ENOPH1, UXT, SLC2A10, NME7, SLC12A2, HBP1, TCEA1, HMOX1, RMND1, TFPI, NPC1, CCDC28A, MFAP5, AZI2, TBC1D5, LAMP3,
KYAT3, ADPRM, ANP32B, PLPP3, CBS, TPBG, SLC16A4, CCDC170, PCK2, RBP4, SYBU, PROS1, TPPP3, TLK2, LMBRD1, RPS4Y1, IER5, LRIF1, CHAC1, EIF1, XBP1, OARD1, SERPINE2, EBAG9, TGIF1,
CHN2, AVL9, ATF3, CHI3L1, SQSTM1, DUSP5, BHLHE40, MAPKAPK5, AOX1, ATF4, ZNF165, TPSAB1, IGFBP5, SLC67A1, CASK, GTPBP2, ECM1, MTHFD2, CD55, HMG20B, PLCB1, CRISP3, ADGRG2, RRAGD, JUND,
SERPINA5, TGFBI, WDR45, HMGB2, HERPUD1, TOMM34, LRRC8D, ARHGEF2, TMEM140, SEL1L3, SCD, SERINC1, PTGS2, ORAI3, SALL1, VTCN1, CCPG1, BICC1, EIF4EBP1, IBTK, EIF1AY, WFDC2, SLC3A2, OXR1, SLC39A8,
ASS1, KCNN4, CTBS, KDM5D, CCNG2, LXN, PHGDH, TM4SF1, KIFAP3, FNDC3A, CDKN1B, TP53, COL9A2, MAP2K5, SEL1L, TRMT11, NT5E, INHBE, ACSS3, TXNIP, GADD45B, CYP1A1, DNAJB9, PIP5K1B, RASA1,
YIPF3, SQLE, CYP1B1, CNOT4, TNFRSF11B, CCNB1IP1, SLC6A14, TCEA2, VAT1, MAP1LC3B, CFH, EIF2AK1, CYP51A1, GGPS1, INSIG1, GOLPH3L, LOX, VGLL4, RAP1GAP, CST1, TAOK3, SLC38A2, HMGCS1, WIPI1, NCK1,
HDDC2, CDKN1A, CASP4, YPEL5, MGLL, MAGED2, TPCN1, ENO2, PDGFC, STC2, CHIC2, MMP1, IGFBP4, GADD45A, AMOTL2, SHMT2, SAT1, VPS28, PKIG, XPOT, PERP, MDK, IFI16, SYNGR3, PAPSS2,
CXCL2, NFKBIA, DDIT4, NFIL3, ANXA3, FAP, CCDC92, BTG1, MSMO1, ALCAM, UFM1, SCAF8, EIF1B, VEGFA

Down-regulated or lower (247):
PCNA, RFC5, MXRA7, RRM2, ZMYM2, DTL, LMNB1, MALL, CCDC47, ORC6, JPT1, EML3, SMC1A, PDSS1, KIAA0930, AR, CXADR, FEN1, TMEM14A, CDC42, SLC26A2, GPRASP1, CDC25A, BAG3, CCNF,
TCL1A, S100A7, SPON1, JAG2, TKTL1, LAPTM4B, MYBL2, B4GAT1, ARPC5L, LRRC47, TUBA4A, NOP56, RAB40B, SNX7, MTUS1, MAGEA3, CCNB2, MPO, PI3, CCL19, MRTO4, PRAME, COL4A5, FANCI, PSME3,
ESRP2, ZBTB18, MCM10, GAL, FKBP5, RAD54B, CCNB1, SORBS1, CKB, CD81, COX7B, NOP16, MYBPC1, NKX3-1, JUP, CTSH, SCG2, IDH3A, STEAP1, MRPS7, SFN, HGF, STMN1, SYNM, MAGEA6,
CCDC86, MSH6, EIF1AX, MEIS2, CYB5A, DSCC1, HSPA1A, G3BP1, PRPS1, TK1, LRIG1, IKZF1, SAC3D1, VRK1, CRELD2, SERPINB9, KRT13, GEMIN4, OAT, GINS2, POLG2, CEACAM7, MKI67, ADAMDEC1, KANK2,
UNG, DHRS11, GNA11, IMPA2, ELANE, NCAM1, SRSF1, SVIL, MAGEA12, KLK3, OTULINL, GJA1, DCHS1, PCLO, GYS1, CDK6, ENC1, CXCL13, NUP85, EFHD2, COL1A2, PCLAF, COL4A6, NFKB2, PPP3CB,
IRF8, JMJD6, PRP4K, TPST2, CCND3, CROT, MCM2, HPGD, PLAC8, CYCS, KLK2, CCNA2, NCAPH, FABP5, POLE2, RRM1, PAFAH1B1, ISOC1, LIG1, UBE2N, TUBB6, TAF15, NUP107, SLC26A3, MCM6,
TSPAN7, RIN2, DNM1, TIMM8B, DLK1, ADRA2A, PON2, PRKCA, CLP1, OIP5, S100A8, PKP3, MRPL20, LDHA, MEX3D, PPIF, THAP11, LRP4, MALT1, GOLGA8A, MCM4, MT1E, FASTKD5, TRIM14, AP1S2,
CDC7, CD9, EIF4G1, HELLS, CRYM, PRKCB, PSMG1, DHFR, MYCBP, ATP5MC3, EIF2S3, NAA15, MAGEB2, FYB1, GINS1, GPD1L, ESPL1, S100A9, FGFR3, HMGB3, ZWINT, TEX2, C7, AKR7A2, VCL,
MMP12, GLA, CDH1, HNRNPM, TSPYL5, DES, RXRA, ZDHHC6, RRS1, MSMB, SFPQ, TPM2, TUBB2A, TMEM9B, RNASE3, ENPP2, MCM3, CP, HSPA14, EXOSC2, SUB1, PFKFB3, PIK3R1, TARDBP, TSPAN13,
CNN1, RAD23B, SNRNP25, PCP4, DCTPP1, SLC2A5, PASK, HOXC6, NAT1, GABBR1, HDHD5, NT5DC2, AK4, MS4A3, NLRP2, TFRC, POP1, ASCL1, EIF5A, NUP62, PRPF19, MRTFB
